Organism: Homo sapiens
Source: Enrichr library LINCS L1000 Chem Pert
Set type: genes differentially expressed after treatment with a drug or compound
Resource: https://clue.io/

Up-regulated or higher (27):
- APOE (apolipoprotein E)
- ARG1 (arginase 1)
- ATP2B1 (ATPase plasma membrane Ca2+ transporting 1)
- BLNK (B cell linker)
- CDKN2A (cyclin dependent kinase inhibitor 2A)
- CEBPD (CCAAT enhancer binding protein delta)
- GBP2 (guanylate binding protein 2)
- GLUL (glutamate-ammonia ligase)
- HP (haptoglobin)
- IL1R1 (interleukin 1 receptor type 1)
- JUND (JunD proto-oncogene, AP-1 transcription factor subunit)
- LAMP5 (lysosome associated membrane protein 5)
- LEF1 (lymphoid enhancer binding factor 1)
- LRRC17 (leucine rich repeat containing 17)
- MAN1A1 (mannosidase alpha class 1A member 1)
- NEAT1 (nuclear paraspeckle assembly transcript 1)
- PEG10 (paternally expressed 10)
- PMAIP1 (phorbol-12-myristate-13-acetate-induced protein 1)
- PRTN3 (proteinase 3)
- PTN (pleiotrophin)
- SERPINA3 (serpin family A member 3)
- SFRP1 (secreted frizzled related protein 1)
- SGCE (sarcoglycan epsilon)
- SOX4 (SRY-box transcription factor 4)
- SYNM (synemin)
- TSC22D3 (TSC22 domain family member 3)
- VNN1 (vanin 1)

Down-regulated or lower (20):
- MAP7 (microtubule associated protein 7)
- MALL (mal, T cell differentiation protein like)
- CXADR (CXADR cell adhesion molecule)
- TCEAL9 (transcription elongation factor A like 9)
- ABHD6 (abhydrolase domain containing 6, acylglycerol lipase)
- GSPT2 (G1 to S phase transition 2)
- AMD1 (adenosylmethionine decarboxylase 1)
- LIMCH1 (LIM and calponin homology domains 1)
- TSPAN4 (tetraspanin 4)
- FOSL1 (FOS like 1, AP-1 transcription factor subunit)
- BEX4 (brain expressed X-linked 4)
- ITGA3 (integrin subunit alpha 3)
- ODC1 (ornithine decarboxylase 1)
- SPINK2 (serine peptidase inhibitor Kazal type 2)
- RAI14 (retinoic acid induced 14)
- ID1 (inhibitor of DNA binding 1)
- TFRC (transferrin receptor)
- NDN (necdin, MAGE family member)
- CRIM1 (cysteine rich transmembrane BMP regulator 1)
- ITGAE (integrin subunit alpha E)

Gene list: LJP006 BT20 3H-GSK-1059615-3.33
